# Prc1 Compartments Cell-Type Outcome GSE117967 1

Organism: Mus musculus
Source: Enrichr library RNAseq Automatic GEO Signatures Mouse
Set type: genes differentially expressed between conditions of a GEO RNA-seq study

Up-regulated or higher (250):
Ccn4, Ppm1l, Gmip, Crabp1, Map6d1, Selenop, Emid1, Krt18, Nin, Pth1r, Kif26b, Zfp286, Slc22a4, Krt5, Hoxd10, Pou6f1, Krtcap3, Gdpd2, Cdc42ep3, Prdm6, Pcsk6, Clstn1, Celf2, Wnt7b, Shox2,
F13a1, Dchs1, Alx3, Foxd2, Kcnd3, Gjc1, Rmdn2, Ahnak2, Slc41a2, Flnc, Trim2, Psmb8, Bcor, Bmp4, Slc43a1, Tns3, Homer2, H2-D1, Trim25, Auts2, En1, Krt17, Atp6v1b1, Lhx1, Adgrb2,
Mga, Npnt, Runx1, Cfap97, Slc2a5, Foxq1, Pitx2, Igf2bp2, Zic4, Meis2, Bend4, Megf6, Ndrg1, Espn, Akt3, Celf4, Cdkn1c, Dock3, Zfta, Sim2, Aprt, Amn, Scnn1b, Gpc3, Fzd3,
Hoxa10, Fam167a, Cilp2, Slc16a1, Hs6st2, Bik, Vill, BC067074, Hoxb13, Drd4, Rab15, Clec10a, Ccbe1, Kcna1, Zfp280d, Zfp652, H2-K1, Tead4, TCTE3, Gfra1, Sfrp2, Nrn1, Scarf2, Slco3a1, Samd4,
Eml5, Map7d2, Peg10, Slc38a1, Lyl1, Rab6b, Cbr3, Stat3, Nnt, Col27a1, Hmx2, Hoxc10, Krt75, Pax3, Glo1-ps, Nes, Elmo1, Celsr3, Ccl8, Dagla, Ly86, Pde8a, Zdbf2, Spats2l, Alox12e,
Prox1, Alox15, Nudt11, Rpl30-ps9, Coch, Lmo1, Cacna1g, Kcnh3, Dpysl4, Mmachc, Fcgr2b, Ctsf, Serpine2, Mfge8, Tdrkh, Jak1, Pianp, Bmpr1b, Pstpip2, Tspan18, Ctss, Kif26a, Fgfr3, Inhbb, Rprml,
Tmem178, Gata2, Gm12222, Cfap57, Tcfl5, Ermard, Scara3, Unc13b, Tgfb3, Nkx2-3, Osgin1, Mfap2, Nfatc1, Tbx3, Snx25, Twist1, Ddx60, Epha8, Ctsh, Hsd3b7, Plod2, Vipr1, C77370, Htra1, Ddx43,
Trank1, H2-Q6, Slc30a3, Ifi27l2a, Zfhx3, Sdk2, Trpm8, Esyt3, Slc7a6, Cpe, Chrna4, Etnk2, Clec2l, Hmga1b, Ccn2, Adamts10, Cp, Pde4b, Sox9, Nrbp2, Dlk1, B2m, Nr2f2, Thbs1, Myef2,
Nsg1, Igf2, Clstn3, Sncaip, Hoxd13, Runx3, Pomgnt2, Slc4a4, Ighm, Hexa, Cdkn2a, Smc1b, Gpr27, Bbox1, Rtn4rl1, Sdc3, Cfh, Arhgap8, Abca1, Igf2bp1, Cadm1, Spata13, Adcy1, Podxl, Pou4f1,
Vopp1, Nup62cl, Kifc2, Krt79, Osr2, Mgat5b, Lama3, H2-Q7, Mtss1, Entrep1, Hoxd11, P2ry14, Crip1, Hspb8, Slc12a2, Zfhx4, Ptprs, Tpbgl, Nicol1, Slc22a17, Mcam, Rgs10, Ppm1h, Cyba, Phactr1

Down-regulated or lower (250):
1110059E24Rik, Aars1, Aarsd1, Acod1, Acta2, Adarb2, Add3, Adtrp, Ahcyl, Aldh3b2, Alg12, Amd-ps4, Amhr2, Aox4, Apmap, Aqp9, Arf2, Arhgap29, Atpaf1, Aunip, BC052040, Bcl2l14, Bco1, Btbd8, Calhm5,
Casp12, Cavin2, Cbfa2t2-ps1, Cbx3, Ccl4, Ccna2, Ccnb2, Cdk17, Cdkn2aip, Cdo1, Cenpn, Cep15, Cldn10, Cmah, Coa5, Commd2, Coq4, Coq6, Cpne4, Crtap, Cryab, Cryba4, Crym, Cul3, Cyp2b27-ps,
Cyp2s1, Dcn, Ddo, Ddx47, Dmac2l, Duxbl1, Elac2, Elapor1, Epgn, Ephx3, Eps15, Errfi1, Etv4, Fabp4, Fam177a2, Fbln5, Fbp1, Fdps, Ficd, Fignl1, Frem1, Fzd8, Gabpa, Galm, Gcnt1,
Gde1, Gemin4, Ggt6, Glb1l2, Gm10146, Gm12276, Gm14780, Gm15994, Gm42957, Gm7420, GM9747, Gnmt, Golga7b, H4c17, Has2, Haus3, Heatr5b, Hmga1, Hmgcs1, Hsd11b2, Hsdl2, Idi1, Ipo11, Jakmip2, Kctd10,
Kif2c, Klf15, Klk13, Kpna2, Krr1, Krt25, Krt35, Krt71, Krt87, Lmo4, Lrat, Lurap1, Ly6d, Magix, Mapkapk3, Mars1, Mcub, Mfap5, Mgp, Mlana, Mlst8, Mpzl2, Msra, Mutyh, Mycn,
Naa50, Ncoa4, Nkrf, Nlrx1, Nme1, Nme5, Nop16, Nos3, Nup188, Nup93, Id3, Mia, Pabir2, Pak4, Parp1, Parpbp, Pcca, Pcdh7, Pcx, Pdpn, Plxnb2, Pmvk, Poc1a, Pole, Praf2,
Prdx2, Prnp, Prr9, Prune1, Ptges, Rab3a, Rasgef1b, Rbks, Rbm43, Rfc5, Rgs1, Rnf113a2, RP23-457I3.2, Rpl13-ps6, Rpl14-ps1, Rpl6l, Rps13-ps4, Rps4l, Rrp12, S100a3, S1pr5, Sat1, Cd36, Scml2, Scube1,
Sectm1a, Sectm1b, Selenbp1, Sephs2, Sesn1, Sh3tc2, Shh, Shkbp1, Siah1b, Sirt6, Slc16a9, Slc25a12, Slc2a4rg-ps, Slc39a8, Slc7a11, Slc9a2, Sms-ps, Sncg, Snrnp25, Snrnp35, Snx3, Acat2, Spaar, Spcs3, Spon1,
Srms, Stc1, Steap1, Steap4, Stk25, Stum, Taf6, Tagap1, Tagln, Tars2, Tgm1, Tha1, Thbs2, Thtpa, Tmem125, Tmem218, Tmem38a, Tmem51, Tmem97, Tmtc1, Tmx4, Tnf, Tnfaip3, Toe1, Tomm40,
Trdmt1, Tspan13, Ttc21a, Ttyh2, Tuba1a, Tubb4b, Tubb5, U2af1, Ube2c, Ugt1a5, Vcpkmt, Vdac1, Wdr11, Wif1, Wiz, Wnt5a, Xkrx, Xpo5, Zfp185, Zfp51, Zfp52, Zfp945, Zfp951, Zhx1, Zyg11a

Study: GSE117967
